# GDNF-MCF7

Organism: Homo sapiens
Source: Enrichr library LINCS L1000 Ligand Perturbations
Set type: genes differentially expressed after treatment with a ligand
Resource: https://clue.io/

Up-regulated or higher (142):
- SORBS3 (sorbin and SH3 domain containing 3)
- DNMBP (dynamin binding protein)
- EPCAM (epithelial cell adhesion molecule)
- NIBAN1 (niban apoptosis regulator 1)
- CEBPD (CCAAT enhancer binding protein delta)
- DUSP5 (dual specificity phosphatase 5)
- ABL1 (ABL proto-oncogene 1, non-receptor tyrosine kinase)
- KRT23 (keratin 23)
- SIK1 (salt inducible kinase 1)
- EPHA2 (EPH receptor A2)
- GEM (GTP binding protein overexpressed in skeletal muscle)
- SRF (serum response factor)
- PIGB (phosphatidylinositol glycan anchor biosynthesis class B)
- NOLC1 (nucleolar and coiled-body phosphoprotein 1)
- ATF3 (activating transcription factor 3)
- SYNCRIP (synaptotagmin binding cytoplasmic RNA interacting protein)
- CCND1 (cyclin D1)
- PRSS3 (serine protease 3)
- ODC1 (ornithine decarboxylase 1)
- FOSB (FosB proto-oncogene, AP-1 transcription factor subunit)
- GPX3 (glutathione peroxidase 3)
- PPRC1 (PPARG related coactivator 1)
- SLPI (secretory leukocyte peptidase inhibitor)
- TM4SF1 (transmembrane 4 L six family member 1)
- FOS (Fos proto-oncogene, AP-1 transcription factor subunit)
- TRIB1 (tribbles pseudokinase 1)
- PLAT (plasminogen activator, tissue type)
- CHI3L1 (chitinase 3 like 1)
- MMP7 (matrix metallopeptidase 7)
- HOMER1 (homer scaffold protein 1)
- PMAIP1 (phorbol-12-myristate-13-acetate-induced protein 1)
- GABRE (gamma-aminobutyric acid type A receptor subunit epsilon)
- EGR4 (early growth response 4)
- SCD (stearoyl-CoA desaturase)
- CORO1C (coronin 1C)
- RND3 (Rho family GTPase 3)
- ZFP36 (ZFP36 zinc finger CCCH-type)
- EIF5A (eukaryotic translation initiation factor 5A)
- PHLDA1 (pleckstrin homology like domain family A member 1)
- CCN2 (cellular communication network factor 2)
- AZGP1 (alpha-2-glycoprotein 1, zinc-binding)
- UGCG (UDP-glucose ceramide glucosyltransferase)
- JUNB (JunB proto-oncogene, AP-1 transcription factor subunit)
- RTN4 (reticulon 4)
- LDLR (low density lipoprotein receptor)
- CHD1 (chromodomain helicase DNA binding protein 1)
- JUN (Jun proto-oncogene, AP-1 transcription factor subunit)
- IGHM (immunoglobulin heavy constant mu)
- DUSP4 (dual specificity phosphatase 4)
- CCN1 (cellular communication network factor 1)
- EGR3 (early growth response 3)
- ZYX (zyxin)
- FOSL1 (FOS like 1, AP-1 transcription factor subunit)
- NR4A1 (nuclear receptor subfamily 4 group A member 1)
- CKS2 (CDC28 protein kinase regulatory subunit 2)
- CD58 (CD58 molecule)
- TGM2 (transglutaminase 2)
- GLIPR1 (GLI pathogenesis related 1)
- TIPARP (TCDD inducible poly(ADP-ribose) polymerase)
- KLF4 (KLF transcription factor 4)
- CD200 (CD200 molecule)
- EDN1 (endothelin 1)
- CHST11 (carbohydrate sulfotransferase 11)
- ALDH1A3 (aldehyde dehydrogenase 1 family member A3)
- TAGLN (transgelin)
- KRT17 (keratin 17)
- ADM (adrenomedullin)
- EGR2 (early growth response 2)
- AQP3 (aquaporin 3 (Gill blood group))
- DKK1 (dickkopf Wnt signaling pathway inhibitor 1)
- NNMT (nicotinamide N-methyltransferase)
- BTG2 (BTG anti-proliferation factor 2)
- SLC37A4 (solute carrier family 37 member 4)
- AREG (amphiregulin)
- PDE4B (phosphodiesterase 4B)
- DUSP6 (dual specificity phosphatase 6)
- SERPING1 (serpin family G member 1)
- MYC (MYC proto-oncogene, bHLH transcription factor)
- LIF (LIF interleukin 6 family cytokine)
- PIP (prolactin induced protein)
- SPTBN1 (spectrin beta, non-erythrocytic 1)
- MAFF (MAF bZIP transcription factor F)
- FABP7 (fatty acid binding protein 7)
- ATP1B1 (ATPase Na+/K+ transporting subunit beta 1)
- TMEM45A (transmembrane protein 45A)
- FZD7 (frizzled class receptor 7)
- PLK3 (polo like kinase 3)
- NR4A3 (nuclear receptor subfamily 4 group A member 3)
- PI3 (peptidase inhibitor 3)
- SLC20A1 (solute carrier family 20 member 1)
- WEE1 (WEE1 G2 checkpoint kinase)
- F2RL1 (F2R like trypsin receptor 1)
- CYP1B1 (cytochrome P450 family 1 subfamily B member 1)
- FABP5 (fatty acid binding protein 5)
- MALL (mal, T cell differentiation protein like)
- IER2 (immediate early response 2)
- ALDH2 (aldehyde dehydrogenase 2 family member)
- TNFRSF21 (TNF receptor superfamily member 21)
- COCH (cochlin)
- NR4A2 (nuclear receptor subfamily 4 group A member 2)
- CDH3 (cadherin 3)
- IGHD (immunoglobulin heavy constant delta)
- DLC1 (DLC1 Rho GTPase activating protein)
- PALLD (palladin, cytoskeletal associated protein)
- DUSP14 (dual specificity phosphatase 14)
- FABP4 (fatty acid binding protein 4)
- SOWAHC (sosondowah ankyrin repeat domain family member C)
- MCL1 (MCL1 apoptosis regulator, BCL2 family member)
- PTPRE (protein tyrosine phosphatase receptor type E)
- EIF4A1 (eukaryotic translation initiation factor 4A1)
- PHLDA2 (pleckstrin homology like domain family A member 2)
- TUBB6 (tubulin beta 6 class V)
- PTHLH (parathyroid hormone like hormone)
- RCAN1 (regulator of calcineurin 1)
- HSD11B1 (hydroxysteroid 11-beta dehydrogenase 1)
- HBB (hemoglobin subunit beta)
- LBP (lipopolysaccharide binding protein)
- EGR1 (early growth response 1)
- MAP1B (microtubule associated protein 1B)
- ME1 (malic enzyme 1)
- NSDHL (NAD(P) dependent 3-beta-hydroxysteroid dehydrogenase NSDHL)
- SOX9 (SRY-box transcription factor 9)
- MAPKAPK2 (MAPK activated protein kinase 2)
- BHLHE40 (basic helix-loop-helix family member e40)
- CHI3L2 (chitinase 3 like 2)
- HBEGF (heparin binding EGF like growth factor)
- SYNM (synemin)
- RHOBTB3 (Rho related BTB domain containing 3)
- ARC (activity regulated cytoskeleton associated protein)
- IER3 (immediate early response 3)
- IGL (immunoglobulin lambda locus)
- PLK1 (polo like kinase 1)
- RHCG (Rh family C glycoprotein)
- GPRC5A (G protein-coupled receptor class C group 5 member A)
- KLF6 (KLF transcription factor 6)
- G0S2 (G0/G1 switch 2)
- LAMC2 (laminin subunit gamma 2)
- GAL (galanin and GMAP prepropeptide)
- F3 (coagulation factor III, tissue factor)
- TNFRSF12A (TNF receptor superfamily member 12A)
- NOP16 (NOP16 nucleolar protein)
- DACH1 (dachshund family transcription factor 1)

Down-regulated or lower (165):
ACOT13, ADAMDEC1, ADIRF, AHNAK, AKR1C3, ALG8, ANXA4, AOC1, ARL6IP5, ASAH1, ATP11B, ATP8A1, BCAM, BEX1, BEX3, BHLHE41, BMP6, BTBD3, C14orf132, CAMK2N1, CAMP, CASP1, CAST, CBS, CCNG2,
CD24, CD74, CDH11, CDKN2A, CENPE, CEP57, CGA, CHN2, CLNS1A, CNDP2, COL1A2, COLEC12, CPE, CPS1, CRK, CTSG, CTSV, CYFIP2, DDHD2, DDX17, DEFA4, DEFA5, DEPTOR, DFFA, DOK5,
EPB41L3, EPHX2, FAM162A, FBN1, FCGBP, FPGT, FXYD3, GAGE3, GAS1, GATM, GJA1, GNG11, GOLGA8A, GOLGA8H, GOLPH3L, GPC3, GPNMB, GPX4, GULP1, HLA-DPA1, HMG20B, HOXA5, HSD11B2, ID2, IGL,
IL1R1, ISYNA1, ITPKB, JADE2, KCNJ2, KCTD12, KIF5C, KLHL24, LAMP5, LDB3, LGR5, LRRC17, LTBP1, MAF, MAFB, MAMLD1, MAN1A1, MBP, MFAP5, MFSD12, MINDY1, NAT1, NEAT1, NEBL, NEFL,
NFATC3, NMRK1, NPRL2, NR1D2, NUPR1, OLFM1, PCP4, PDE4DIP, PDGFC, PEG10, PELI2, PFN2, PLS3, PRR15L, PTGER2, PVALB, RALA, RAMP1, RASGRP1, REG3A, RNASE1, SCGB1D2, SCGB2A1, SCNN1A, SELENOP,
SEMA3C, SERPINA1, SFTPA2, SFTPB, SFTPC, SGCE, SKAP2, SKP2, SLC4A4, SLC6A8, SLC75A1, SNX13, SOX2, SPATA20, SPDEF, SPON2, SST, TCEAL9, TES, TFF3, THYN1, TMT1A, TNS3, TOX, TOX3,
TPBG, TPSAB1, TPSB2, TSC22D3, TYRP1, UBQLN2, UGT2B15, UGT2B17, VAMP1, VGLL4, VTCN1, WFDC1, WIPF1, WNT5A, ZW10
